Gene set: Artemether_NCI-H2347
Species: Homo sapiens
Database: Harmonizome dataset Tahoe Therapeutics Tahoe 100M Perturbation Atlas
Description: Artemether perturbation in NCI-H2347 cell line (Tahoe Therapeutics)
Set type: drug perturbation
Association: gene-drug perturbation associations by differential expression of gene following drug perturbation
Measurement: gene expression by RNA-seq

Increased expression (100):
HSP90AB1 ASPH LAMC2 NPM1 TMSB4X LAMB3 MYH9 HMGB2 BZW1 NAMPT CANX HSP90B1 SQSTM1 ATP1B1 CTNNB1 EEF1A1 DCBLD2 RAD21 FXR1 PGK1 MSN ENO1 MBOAT2 GRB10 ANXA2
KDM3A TOP2A DSPP TM4SF1 MARCHF6 HSPA8 CALM2 LDHA EPCAM HNRNPA1 UBA6 ERO1A TSC22D2 HSPA5 ELL2 SPTBN1 MAL2 HNRNPA2B1 ERRFI1 DYRK1A HIF1A IRF6 RYBP CALR PPP1R15A
MYO6 MSMO1 KRT18 CDC73 ITGB1 APP MYL6 PJA2 IQGAP1 ZNF292 RPL14 CNN3 SMURF2 NFKB1 ANXA5 ANXA1 RPLP0 SPAG9 NFKBIA EIF4G2 AFDN ADAM9 TFG NAP1L1 HSP90AA1
RBPJ ATP13A3 DSG2 VCL RBM33 SOD2 ABL2 TUBA1B BNIP3L SMG7 DNAJC5 PAPOLA HSPD1 TBL1XR1 SET TMEM39A FAM13A CORO1C CLIP4 RPL4 YWHAE CERT1 DDX3X MYO5B RLF

Decreased expression (100):
FTL GAPDH TMSB10 ACTG1 LIMCH1 NDRG1 SAMD4A IFI27 RPL35A RPLP2 LPP RPS19 RPLP1 RPS23 RPS29 ISG15 RPL8 TMEM165 EFNA5 IGFBP3 FTH1 RPS13 GPRC5A FBXO32 HLA-B
SOX4 RPS8 RPS6 RPS27 RPL23 RPL32 RPL28 IFI6 RPL34 ARID4B PKM RBM47 ITGA2 MDK P4HB EXT1 IFITM1 S100A10 LY6E RPS15 TXNIP VEGFA PPDPF RPS21 IFITM3
MAP4 HSPB1 HLA-A POTEF RPS11 P4HA1 RPS10 ZBTB20 GBE1 RPL9 RPS14 RPL19 RPL31 HMGA1 AGAP1 RPS25 RPL36 ATXN1 MT2A ENO2 DDX60L RPL15 UPP1 FAM3C LMNA
ZSWIM6 KMT2C OSMR STRN3 KDM2A SAMD12 RAB6A S100A9 BBX AP3B1 ASH1L RAD51B BMPR2 CDCP1 AFF1 ERBIN ASTN2 RPL37A RPL5 TANC2 TIMP2 YY1 ARHGEF3 ELF3 EGFR
